# LJP006 SKBR3 3H-PF-562271-0.37

Organism: Homo sapiens
Source: Enrichr library LINCS L1000 Chem Pert
Set type: genes differentially expressed after treatment with a drug or compound
Resource: https://clue.io/

Up-regulated or higher (35):
FHL1, CREB1, EGR3, TIGAR, ZC3H15, KLF10, CCND2, MIR22HG, GATA2, GREM1, ENC1, MFAP5, TUBB2A, MN1, FASTKD5, TNFAIP3, HOXA10, ABHD6, NR4A3, ITM2C, KLF6, EIF1AX, ACOX2, HOPX, TIMM17A,
AREG, PRKCB, BZW2, TCTN1, SMAD3, GDF15, CCL20, XIST, BAG2, ATF3

Down-regulated or lower (26):
ALOX5, APOE, AURKA, CLU, DEFB1, DEPP1, GABRP, GPATCH8, GPX3, HES1, ID1, IGFBP6, IGL, KRT14, LAMA3, MAL, NES, NID1, NUDCD3, PEG10, RAB31, SLPI, TENT4A, TFPI2, TRIM29,
ZW10
